# chrysin-3106

Organism: Homo sapiens
Source: Harmonizome dataset CMAP Signatures of Differentially Expressed Genes for Small Molecules
Set type: small molecule perturbation
Association: gene-small molecule associations by differential expression of gene following small molecule perturbation
Measurement: gene expression by microarray

Increased expression (98):
- ABCA1 (ATP binding cassette subfamily A member 1)
- ACSM1 (acyl-CoA synthetase medium chain family member 1)
- ACSM3 (acyl-CoA synthetase medium chain family member 3)
- ACTC1 (actin alpha cardiac muscle 1)
- ADAMTS12 (ADAM metallopeptidase with thrombospondin type 1 motif 12)
- ALDH8A1 (aldehyde dehydrogenase 8 family member A1)
- ANKRD46 (ankyrin repeat domain 46)
- APOLD1 (apolipoprotein L domain containing 1)
- AVIL (advillin)
- BMP7 (bone morphogenetic protein 7)
- BTBD18 (BTB domain containing 18)
- BTF3P11 (basic transcription factor 3 pseudogene 11)
- CA5B (carbonic anhydrase 5B)
- CACNA1I (calcium voltage-gated channel subunit alpha1 I)
- CBX5 (chromobox 5)
- CCDC144A (coiled-coil domain containing 144A)
- CCL21 (C-C motif chemokine ligand 21)
- CELP (carboxyl ester lipase pseudogene)
- CLEC4A (C-type lectin domain family 4 member A)
- COL10A1 (collagen type X alpha 1 chain)
- CRABP2 (cellular retinoic acid binding protein 2)
- CREM (cAMP responsive element modulator)
- CUX1 (cut like homeobox 1)
- CXCL6 (C-X-C motif chemokine ligand 6)
- DENND1A (DENN domain containing 1A)
- ELK4 (ETS transcription factor ELK4)
- FUT3 (fucosyltransferase 3 (Lewis blood group))
- GPR15 (G protein-coupled receptor 15)
- GPR22 (G protein-coupled receptor 22)
- GRIN2A (glutamate ionotropic receptor NMDA type subunit 2A)
- HBS1L (HBS1 like translational GTPase)
- HCG4 (HLA complex group 4)
- HEY1 (hes related family bHLH transcription factor with YRPW motif 1)
- HTR2B (5-hydroxytryptamine receptor 2B)
- IGHG1 (immunoglobulin heavy constant gamma 1 (G1m marker))
- IRF4 (interferon regulatory factor 4)
- KCNQ1 (potassium voltage-gated channel subfamily Q member 1)
- KRT9 (keratin 9)
- LCMT2 (leucine carboxyl methyltransferase 2)
- LDLRAD4 (low density lipoprotein receptor class A domain containing 4)
- LIME1 (Lck interacting transmembrane adaptor 1)
- LOC157562
- LRCH4 (leucine rich repeats and calponin homology domain containing 4)
- LRRC75B (leucine rich repeat containing 75B)
- LRRN3 (leucine rich repeat neuronal 3)
- LSM4 (LSM4 homolog, U6 small nuclear RNA and mRNA degradation associated)
- MICOS10P1 (MICOS10 pseudogene 1)
- MID1 (midline 1)
- MMP1 (matrix metallopeptidase 1)
- MPDZ (multiple PDZ domain crumbs cell polarity complex component)
- MSH4 (mutS homolog 4)
- MTHFD2L (methylenetetrahydrofolate dehydrogenase (NADP+ dependent) 2 like)
- N4BP2L2 (NEDD4 binding protein 2 like 2)
- NEB (nebulin)
- NPR3 (natriuretic peptide receptor 3)
- NT5E (5'-nucleotidase ecto)
- NUP88 (nucleoporin 88)
- OMG (oligodendrocyte myelin glycoprotein)
- OVGP1 (oviductal glycoprotein 1)
- PAQR6 (progestin and adipoQ receptor family member 6)
- PDGFA (platelet derived growth factor subunit A)
- PDZK1 (PDZ domain containing 1)
- PEX26 (peroxisomal biogenesis factor 26)
- PLA2G3 (phospholipase A2 group III)
- POPDC2 (popeye domain cAMP effector 2)
- PPP2R1B (protein phosphatase 2 scaffold subunit Abeta)
- PRDM2 (PR/SET domain 2)
- RGS5 (regulator of G protein signaling 5)
- RRAS2 (RAS related 2)
- RTCA (RNA 3'-terminal phosphate cyclase)
- SCG5 (secretogranin V)
- SF3B3 (splicing factor 3b subunit 3)
- SH2B1 (SH2B adaptor protein 1)
- SLC10A1 (solute carrier family 10 member 1)
- SNPH (syntaphilin)
- SOCS2 (suppressor of cytokine signaling 2)
- SORBS3 (sorbin and SH3 domain containing 3)
- SRR (serine racemase)
- SSTR5 (somatostatin receptor 5)
- ST20 (suppressor of tumorigenicity 20)
- STAC (SH3 and cysteine rich domain)
- SYCP2 (synaptonemal complex protein 2)
- TAF9B (TATA-box binding protein associated factor 9b)
- TAS2R10 (taste 2 receptor member 10)
- TEF (TEF transcription factor, PAR bZIP family member)
- TESMIN (testis expressed metallothionein like protein)
- TGM4 (transglutaminase 4)
- THAP10 (THAP domain containing 10)
- TMEM51 (transmembrane protein 51)
- TNFRSF10D (TNF receptor superfamily member 10d)
- TNFRSF25 (TNF receptor superfamily member 25)
- TPH1 (tryptophan hydroxylase 1)
- TXK (TXK tyrosine kinase)
- UCN (urocortin)
- ZFTRAF1 (zinc finger TRAF-type and ring finger containing 1)
- ZNF137P (zinc finger protein 137, pseudogene)
- ZNF154 (zinc finger protein 154)
- ZNF276 (zinc finger protein 276)

Decreased expression (98):
- RECQL4 (RecQ like helicase 4)
- ARRB1 (arrestin beta 1)
- OCEL1 (occludin/ELL domain containing 1)
- H2BC4 (H2B clustered histone 4)
- H1-3 (H1.3 linker histone, cluster member)
- ADAP2 (ArfGAP with dual PH domains 2)
- ERN2 (endoplasmic reticulum to nucleus signaling 2)
- STX17 (syntaxin 17)
- NEAT1 (nuclear paraspeckle assembly transcript 1)
- RNF126P1 (ring finger protein 126 pseudogene 1)
- TRMT2B (tRNA methyltransferase 2B)
- TSPOAP1 (TSPO associated protein 1)
- CD244 (CD244 molecule)
- ENAH (ENAH actin regulator)
- DDX43 (DEAD-box helicase 43)
- TARS2 (threonyl-tRNA synthetase 2, mitochondrial)
- ZC4H2 (zinc finger C4H2-type containing)
- TSPAN32 (tetraspanin 32)
- CCR2 (C-C motif chemokine receptor 2)
- AGL (amylo-alpha-1,6-glucosidase and 4-alpha-glucanotransferase)
- SLC2A6 (solute carrier family 2 member 6)
- NFE2 (nuclear factor, erythroid 2)
- TNFSF10 (TNF superfamily member 10)
- LPAR6 (lysophosphatidic acid receptor 6)
- WDR33 (WD repeat domain 33)
- SLC29A3 (solute carrier family 29 member 3)
- GSTM2 (glutathione S-transferase mu 2)
- CX3CR1 (C-X3-C motif chemokine receptor 1)
- PHTF1 (putative homeodomain transcription factor 1)
- EPS8 (EGFR pathway substrate 8, signaling adaptor)
- CASP6 (caspase 6)
- GCH1 (GTP cyclohydrolase 1)
- HERC6 (HECT and RLD domain containing E3 ubiquitin protein ligase family member 6)
- NUPR1 (nuclear protein 1, transcriptional regulator)
- PECR (peroxisomal trans-2-enoyl-CoA reductase)
- SPC25 (SPC25 component of NDC80 kinetochore complex)
- AVEN (apoptosis and caspase activation inhibitor)
- PWAR5 (Prader Willi/Angelman region RNA 5)
- HDAC9 (histone deacetylase 9)
- PKIG (cAMP-dependent protein kinase inhibitor gamma)
- IRF8 (interferon regulatory factor 8)
- ATP10D (ATPase phospholipid transporting 10D (putative))
- ZNF10 (zinc finger protein 10)
- PROS1 (protein S)
- IFI6 (interferon alpha inducible protein 6)
- KCNN2 (potassium calcium-activated channel subfamily N member 2)
- ATP6V0E2 (ATPase H+ transporting V0 subunit e2)
- SPRY1 (sprouty RTK signaling antagonist 1)
- LZTR1 (leucine zipper like post translational regulator 1)
- L2HGDH (L-2-hydroxyglutarate dehydrogenase)
- ZNF747 (zinc finger protein 747)
- ANKRD55 (ankyrin repeat domain 55)
- MX2 (MX dynamin like GTPase 2)
- PLA2G7 (phospholipase A2 group VII)
- AGBL5 (AGBL carboxypeptidase 5)
- JADE3 (jade family PHD finger 3)
- MYO1E (myosin IE)
- ERCC2 (ERCC excision repair 2, TFIIH core complex helicase subunit)
- APOBEC3B (apolipoprotein B mRNA editing enzyme catalytic subunit 3B)
- PJA1 (praja ring finger ubiquitin ligase 1)
- ARHGEF3 (Rho guanine nucleotide exchange factor 3)
- MSRB1 (methionine sulfoxide reductase B1)
- DCPS (decapping enzyme, scavenger)
- MAP3K3 (mitogen-activated protein kinase kinase kinase 3)
- PARN (poly(A)-specific ribonuclease)
- CXCR2 (C-X-C motif chemokine receptor 2)
- TMEM62 (transmembrane protein 62)
- NFKBIL1 (NFKB inhibitor like 1)
- ABCA5 (ATP binding cassette subfamily A member 5)
- DDX31 (DEAD-box helicase 31)
- TBXAS1 (thromboxane A synthase 1)
- SERPINB8 (serpin family B member 8)
- DENND2D (DENN domain containing 2D)
- ABHD11 (abhydrolase domain containing 11)
- SLC25A10 (solute carrier family 25 member 10)
- FKBP5 (FKBP prolyl isomerase 5)
- USP18 (ubiquitin specific peptidase 18)
- SLC29A2 (solute carrier family 29 member 2)
- IL24 (interleukin 24)
- POMT1 (protein O-mannosyltransferase 1)
- MS4A6A (membrane spanning 4-domains A6A)
- MCRS1 (microspherule protein 1)
- CYSLTR1 (cysteinyl leukotriene receptor 1)
- ABHD3 (abhydrolase domain containing 3, phospholipase)
- EPHA4 (EPH receptor A4)
- PCYOX1 (prenylcysteine oxidase 1)
- ELP6 (elongator acetyltransferase complex subunit 6)
- HSPA4L (heat shock protein family A (Hsp70) member 4 like)
- LXN (latexin)
- ACP3 (acid phosphatase 3)
- BAMBI (BMP and activin membrane bound inhibitor)
- HACD2 (3-hydroxyacyl-CoA dehydratase 2)
- CEBPA (CCAAT enhancer binding protein alpha)
- ADORA3 (adenosine A3 receptor)
- KANSL1L (KAT8 regulatory NSL complex subunit 1 like)
- GPHN (gephyrin)
- USP5 (ubiquitin specific peptidase 5)
- TFEC (transcription factor EC)
